Set: EMP1
Species: Homo sapiens
Database: Harmonizome dataset LINCS L1000 CMAP CRISPR Knockout Consensus Signatures
Description: epithelial membrane protein 1.  (NCBI Entrez Gene Database, 2012)
Link: https://ncbi.nlm.nih.gov/gene/2012
Set type: gene perturbation
Association: gene-gene associations by differential expression of gene A following perturbation of gene B
Measurement: gene expression by L1000 assay

Increased expression (249):
ADO, LSM5, GNA11, OLFM4, MAF, TSPAN8, JCHAIN, CHRDL1, COL14A1, RNF167, NID1, FGF13, IFI27, GNAI1, IGF1, PLAAT3, XIC, DCLK1, RARRES1, TBX3, MGP, HOXC6, ARL4A, COL15A1, RPS26,
SERPINE2, FRZB, TXLNA, SLC30A1, CXCL13, NEFH, DEGS1, DEFB1, SMC1A, JAG1, CST3, S100P, NFIB, ADIRF, ZBTB18, CCL19, SORD, SLC5A6, NPY1R, AKAP7, TCN1, CHN2, CFD, NKX3-1, PLAAT4,
PRKCB, G0S2, PRDX2, ARHGAP29, DMBT1, ARID4A, PRKCZ, DNAJC12, COL6A2, TGM2, KLHL21, GZMA, APOD, ALDH1A1, LTBP2, CTSH, SCAND1, WFDC2, C1R, CD93, CCL21, LAMC2, GZMK, RBPMS, TMX4,
MAFB, ELK3, FLNA, NDN, ADGRG2, CYBA, EGR2, NUDT4, MXRA5, PDZRN3, SERPINF1, RIN2, GEM, CRISPLD2, NLGN4X, PRKAR1A, RAMP1, G3BP2, IL13RA2, PMEPA1, KLF10, HEPH, ALDH1A3, DUSP5, ST6GAL1,
CCR2, TOB1, ITPRID2, PFDN4, SLC19A2, BMI1, REG1A, SOX9, ACKR1, PLTP, MARCKSL1, ATXN1, GSPT2, COX7A1, MYH11, DLK1, FA2H, CFB, RBM47, MAGED1, TAX1BP3, CSTF2T, CXCL14, QPCT, PBLD,
ANXA5, SRPX, CSRP1, KDM6A, AOC3, DHRS11, SMPDL3A, MMP7, NACC2, DPYSL2, TPSAB1, ICAM2, C1S, GSN, MAOB, SLC22A3, PTP4A2, AGR2, CLEC11A, ELOVL5, NUP58, NRN1, JARID2, THYN1, HGF,
PTGDS, CHSY1, BST2, PDGFC, SORBS1, TFPI2, MYO1D, LAPTM4B, PLN, TNS1, ALDH2, TRPM4, ITPR3, C1orf115, POLR1D, CH25H, DIAPH2, TFPI, TOX3, DRC9, AKAP8L, CEBPA, COBL, GOLGA8A, LPAR1,
DIXDC1, PNMA1, GALC, SUCO, IL6ST, DCN, CXCL6, PALLD, ECM2, EPS8, NRBF2, GGCT, SORBS2, FABP1, TSPYL5, TBL1XR1, SERPINB9, SPON2, REG3A, CHKB, SLC6A14, PRKACB, NHS, EXOSC4, SIDT2,
HNMT, CPVL, TFF1, ARG2, MX1, FBLN1, ARHGEF3, PIM2, TENT5C, HSD17B12, SMTN, GET1, TJP2, AKAP12, LIPG, CREB3L2, SERPINA3, FKBP1B, IFT25, PBX1, LGALS13, NDNF, WWTR1, OLA1, SLC33A1,
IFI6, CHPT1, CAV1, SLC44A4, DLG5, SETBP1, NBL1, YTHDF3, NCAM1, ANK2, RNF19B, ZCCHC24, FCER1G, JPT1, H1-10, LUM, GRK5, HSD11B1, PPP1R2, GYG2, PDLIM4, CTH, PLPP1, RFK

Decreased expression (250):
TIMM22, RPS4Y1, HSPB1, S100A9, AUTS2, COG7, TNNT1, FOXD1, EMX2, CA12, EIF1AY, POSTN, FAIM, GUSBP3, TPBG, KDM5D, S100A8, CHI3L1, FBN2, DDX3Y, HMGCS2, ADM, CRABP2, ZNF395, IFRD2,
KCNJ15, HILPDA, SCD5, OPHN1, DSP, BHMT, BLNK, NPR3, GPR88, NEBL, SHB, FUT1, LOX, CD9, TMEM14A, SSBP2, PXDN, DOK5, TCL1A, RGCC, AURKB, EIF5, ERAP2, TWIST1, BMP7,
EPS8L2, WDR41, RHOBTB3, SORL1, RAB11FIP1, LMO3, TPM4, TFRC, RSL1D1, LCP1, CCNB1, CSK, PITX1, ZIC1, FAM107A, SLC1A3, NPIPB3, SPRR3, WSB1, CEMIP, ZNF91, CA2, NQO1, DHRS3, KRT13,
CAMP, CLIC3, RNF115, COLEC12, KRT5, CASP2, CYB5A, CTSD, SLC38A1, LITAF, CA9, MEIS2, BAALC, KLF6, SLC12A8, SIX3, COL2A1, CYP2J2, HTRA1, BDKRB1, INSM1, EIF5A, ZNF665, CD164, NPM1,
DHRS2, USP9Y, CREB3L1, SCGB2A1, EDN1, KLF9, NUDT9, BAX, SDC2, MYBL2, ASCL1, GINS2, PPP1R13L, TRMT2B, CHEK1, OXTR, TREM1, PSG5, BCL7A, IL10RB, CACNA2D2, MREG, APH1A, MBOAT7, PAFAH1B3,
FOXE1, SOD2, VEGFA, KRT6A, SFTPA2, P3H2, RFTN1, SPRED2, COL8A1, INHBA, ASB8, DDR2, PER1, PNMA2, COL11A1, ABHD11, RFC2, RHOH, EMP2, VSIG4, ANO3, FOXG1, EREG, LRRN3, MAL,
RAB14, TK1, SPRR1A, SLC17A3, MYBL1, ARHGAP32, MT3, CD79B, PAPSS2, THBS2, SPRR1B, YIPF5, LRRC17, TRAF3IP2, SHOX2, BCAT1, LRIG1, SCGB1D2, S100A2, PPP1R3C, TRIM29, BBOX1, MB, FGFBP1, IFNAR1,
CLDN8, AK5, GPER1, BIRC5, CACNA1A, NIP7, CERT1, TIMP3, NCAPD2, H1-3, PCLAF, SWAP70, IGLL1, C5AR1, BCAT2, COL1A2, RNF125, LRRC15, FABP5, MSR1, SLC17A5, ADA, IPO13, GTF2H3, DFFA,
MAP7, SLC4A4, ARPP19, GFAP, GALNT14, GPM6A, EFNB3, PSMB9, MMP19, BUB1B, PLEKHM1, P2RX4, U2AF1, SERPINB2, PRR11, KCNK12, TREM2, PCK1, ORAI2, LMNB1, DDX41, ADGRE1, AQP4, CBS, BLVRB,
MRC2, SYT17, CALML3, KAT8, CLEC5A, MBD2, CLK3, AGAP1, PDE8B, EXPH5, PMP2, LOXL2, PLP1, UBE2NL, SELENOT, FCN1, GPR183, SCEL, LTA4H, DLST, CD83, C1orf56, ADK, NREP, GABRB1
